# IKZF3 MUT MOUSE GSE12356 CREEDSID GENE 599

Organism: Mus musculus
Source: Enrichr library TF Perturbations Followed by Expression
Set type: genes differentially expressed after knockdown, knockout, mutation or overexpression of the named gene
Resource: http://www.ncbi.nlm.nih.gov/geo/

Up-regulated or higher (219):
Iqgap1, Polm, Tspan14, Pgls, Ctse, Fth1, C1qbp, Tpd52, Kdm3b, Cst3, Prtn3, St6gal1, Capza2, Bach2, Ctsb, Atp5mc3, Trib2, Hnrnpul1, Iscu, Rpl23, Ankrd13a, Msra, Syvn1, Itm2c, Man2c1,
Cdc42ep3, Adgre5, Fam3c, Tmprss3, Gpam, Gnas, Nup210, Laptm5, Cd37, Rpl28, Ahsp, Btg2, Rb1, Cd72, Acsl5, Dpf2, Tma7, Srrm2, Wasf2, Lamp1, Uba52, Atp6ap1, Igll1, Cd52, Ruvbl2,
Dnajc8, Nr2f6, Srp14, Mrpl37, Apbb1, Rcsd1, Rpl6, Gclc, Hsd17b11, Srsf4, Eif3f, Nfkb1, Fbxl20, S100a8, Mapk1, Selenop, Ucp2, B4galt1, Tfg, Casp2, Ltf, Oaz1, Lcn2, Rps23, Inpp5d,
Kmt2a, Sh2d3c, Plac8, Pim2, Anxa1, Slamf9, S100a9, Pfn1, Selplg, NR1I4, Dok3, Pafah1b3, Eef2, Rhoq, Csde1, Plcg2, Il7r, Dock2, Akap12, Arid1a, Tnks2, Sit1, Srsf5, Atp13a2, Glcci1,
Vpreb1a, Oas2, Picalm, Pip5k1c, Mpo, Tmbim6, Tnfrsf13b, Elane, Camp, Atp1b1, Kansl2, Pld4, Adnp, Arhgef1, Slc25a3, Blnk, Sf3a2, Cpne1, Trim11, Rilpl2, Prmt1, Vps26a, Itpkb, Ypel3, Rsph9,
Arpc3, Eef1a1, Stambpl1, Cytip, Cd93, Atp5f1a, Rps3, Ppt1, Ccni, Tram1, Pde2a, Ramp1, Irag2, Prep, Arid3a, Ripor2, Lgr5, Nrros, Tmem229b, Scap, Vpreb3, Morf4l1, Lgals1, Cd19, Lyl1,
Fes, Zranb2, Ptpn6, Ddah2, Pabpc1, Slc12a6, Fzd9, Grn, Cpsf7, Cxxc5, Lrp10, Fcgr2b, Inpp5k, Ppp1r18, Nop53, Atp1b3, Itm2b, Psap, Sbk1, Rack1, Laptm4a, Notch1, Unc93b1, Tifa, Selenow,
Adss1, Akirin1, Lsp1, Skil, Ywhaz, Lyn, Atp6v0c, Xist, Impdh1, Lmo4, Rpl27a, Psme4, Jchain, Rpl7a, Ube2a, Serpinf1, Gpr155, Eef1g, Stk10, Ptma, Ctsg, Cbfb, Nnt, Tgfb1, Cbx4,
Uqcrb, Clec16a, Wdr81, Rpl38, Tpt1, Trim25, Sipa1l2, U2af1, Edem3, Atp2a3, Pglyrp1, Lmo2, Mycbp2, Rpl15, Tnfrsf19, Rnf111, Slc66a3, Atxn7l3, Hectd1

Down-regulated or lower (305):
Ndufa2, Eif3g, Gstp1, Rps4x, Rplp1, Npc2, Tpm4, Atp5f1b, Bloc1s1, Ebf1, Rps24, Crlf3, Slc25a51, Esd, Ngdn, Eif3d, Eif4a1, Hspa2, Sox4, Ablim1, Actg1, Akr1a1, Slc1a5, Brk1, Syk,
Dnaja1, Rpl36al, Rpl36a, Stmn1, Gdi2, Limd2, Coq7, Fcrla, Sh3bgrl3, Trim17, Cox6b1, Ltb, Mpc2, Cct5, Chtf8, Ndufa11, Reln, Rpia, Vcp, Cmip, Ndufb7, Rpl18, H2bc13, Slc25a28, Rere, Pitpnm1,
Jun, Aldoa, Atp5pb, Hint1, Cfl1, Cdkn2d, Tle5, Arhgdib, Cd2, Ctbp1, Pdcd4, Rpl35, Chmp2a, Hsp90ab1, Sumo1, Pde4b, Myl12a, Dusp2, Rhoh, Endou, Ndufs3, Srgn, Ifi209, Emc3, Erp29,
Lsm3, Rpl13a, Rps15, Prdx1, Rps5, Tmsb10, Cox6c, Akna, Gmfg, Ptp4a3, Snhg8, Psmb3, Rrm2b, Nfkbia, Mettl23, Rab5c, Rpl27, Mtch1, Ube2v1, Oat, Arpc1b, Prelid1, Hmgb2, Ccm2, Cks1b,
Ube2s, Gucd1, S100a10, Dynlrb1, Ndufa3, Atp5f1e, Gramd1a, Banp, Ero1a, Snrpe, Rnh1, Grk2, Chordc1, Hnrnpa3, Rpl36, Tsc22d3, Ndufa6, Pdia3, Elof1, H2ax, H2az2, Txnip, Vbp1, Lxn, Rpl22l1,
Hexb, Mif, Cdk2ap2, Mrpl43, Btg1, Cap1, Ivns1abp, Psmb10, Rpl41, Elob, Pqbp1, Rps20, Rpl13, Tec, Rgs2, Ppib, Myo1g, Pomp, Myl4, Hsp90b1, Msn, Arhgef18, Cnp, Pkig, Evl,
Rhob, Rag1, Cyfip2, Fam117a, Prkcb, H3f3b, Rps10, Coro1a, Ndufv2, Atp5mc2, Sumo2, Serf2, Sarnp, Ets1, H2ac25, Rpl14, Hnrnpa2b1, Ndufb6, Smarcd2, Rpl24, H2az1, Tmem223, Blvrb, Nme2, Ctsa,
Dusp6, Mknk2, Il2rg, Rpsa, Tmem71, Snrpg, Arpc5l, Ssu72, Cenpa, Ahsa1, S100a11, Clk3, Hspa8, Rpl39, Naca, Ndufs8, Cd74, Spg21, Sars1, Cnn2, Vars1, Mdh2, Atp5pd, Rps9, Scand1,
Tuba1a, Vim, Trmt112, Csnk2b, Actb, Blk, Rpl12, Ddb1, Raly, Cks2, Cox4i1, Irf8, B2m, Hnrnpm, Tmem259, Myl6, Rps27a, Eif1, Cd79a, Dynll1, Slc38a2, Phgdh, Ezh2, Gga2, Eif4h,
Atp5mf, Atf1, Emid1, Rasa3, Gnai2, Rplp2, H1f2, Ubc, Ppp1ca, Gm2a, Hmgn1, Cdk9, Map4k1, Pim1, Acp5, Hsph1, Tuba1b, Pdcd5, Ppia, Rps15a, Tomm6, Ap2s1, Rpl21, Capg, Ms4a1,
Eif3k, Scpep1, Ifi30, Crip1, Xrcc1, Rpl8, Rps8, Itpr3, Ppp1cc, Rps21, Ssrp1, Dnajc7, Hadha, Tnfaip8, Vdac3, Rassf5, Arhgap45, Snrpd2, Ndufb5, Ighm, Dmac1, Erh, Chchd2, Dgkz, H4c3,
Rpl22, Dhx40, Bud31, Rgs10, Icam2, Eef1b2, Zfp36, Hip1r, Tnfrsf13c, Rai1, Hlx, Mki67, Rpl35a, Fos, Csk, Mgst1, Ndufb8, Shisa5, Hsp90aa1, Dtx1, Asf1a, S1pr4, Cotl1, Cox7a2, Klf2,
Cops9, Atp6v1f, Csnk1g2, Sec11c

Study: GSE12356
